# alvespimycin-2673

Organism: Homo sapiens
Source: Harmonizome dataset CMAP Signatures of Differentially Expressed Genes for Small Molecules
Set type: small molecule perturbation
Association: gene-small molecule associations by differential expression of gene following small molecule perturbation
Measurement: gene expression by microarray

Increased expression (99):
NR4A3, SCAND2P, NPEPL1, ZNF675, CDC14A, SLC5A3, FAS, ATXN8OS, MBOAT7, LILRA2, P4HA2, CAP2, NEAT1, PDE4B, SLC35D2, NR4A2, SLC15A2, HSPB1, KRIT1, HSPA4, DNAJB1, ANGEL2, HSP90AB1, CASP1, SMPX,
KANSL1L, LMF1, STON1, SEC24A, SRSF5, PHTF1, PDE4DIP, SLC12A7, FCGR2A, STAM2, HSPA8, DNAJA1, BAG3, MORC3, CCNG2, HERC4, HSPA4L, DNAJB4, NAB1, MTUS1, MS4A6A, MCL1, MAOA, IFT70A, DGKG,
CLK1, FXR1, CACYBP, HTATIP2, PCDH9, SPATS2L, BGN, LIMK2, MBNL2, ADCK2, CEP295, ABHD3, THBS1, VAMP4, IL3RA, NR2F2, HSPH1, PRKACB, CHORDC1, PCBD1, LPP, IGHM, PHACTR1, HSPA6, STIP1,
GPR132, MICB, PAPSS2, SNAP23, CD84, ST13, FAM13A, GK3, CRYZ, EDN2, COLQ, SERPINH1, FKBP4, FOXO4, COBLL1, TNFSF14, ENGASE, AHSA1, CREM, HBP1, PPID, MCTP2, HIBCH, BLZF1

Decreased expression (96):
TMEM212 FOSB SLC12A8 TNFRSF8 NNAT SIX3 GMPPA MYBBP1A NACA2 OLR1 UPB1 ODF2 TFAP4 FBXL2 CYP39A1 RGS16 ZNF667 MYH15 CGA PRICKLE3 CHAC1 SCGB1A1 H2BC10 KRT81 H2AC13
ITGA10 FOXRED2 DHODH DDX54 EYA3 TPM3 NXF2 HPR TWNK DSPP SCN10A EHD3 POM121L2 MTSS2 GPR3 CDHR2 MNX1 PRDM12 SLC16A6 MTARC1 USB1 FRS3 LRRK1 CRYGC MIR22HG
RRS1 C8A CD34 TSPAN32 PLAT BATF3 RAB3IL1 MLPH IPPK TNS2 TNF NSUN6 FRMPD1 THEM6 BHLHE41 NFE2L3 ADGB PES1 IDI2-AS1 KDM8 PRF1 MXD3 PRSS53 CD82 CCDC92
CD79B PIGH H1-4 FARP2 P2RY11 TCTA KLF13 NR1D2 RAPSN ELOA2 NAG18 C22orf46P PKD1L1-AS1 USP36 DDN LRFN4 AEN CHRNB1 SYNPO2L KLHL36 MCPH1
